# RARA (DataSet_03_218)

Organism: Homo sapiens
Source: KnockTF
Method: differential expression after knockdown or knockout of a transcription factor or cofactor; direction is not given

Most changed genes, in the source's order (500):
MX1, IFITM1, BST2, IFI27, ISG15, IFI35, PTTG1, PRC1, TK1, TOP2A, CDC20, CCNB2, SPOCK1, IFIT1, CDCA5, CENPN, AURKB, GINS2, KIFC1, HERC6, TROAP, KIF20A, TRIP13, IFITM3, SPC24,
IFIT2, CDKN3, CENPM, AURKA, OAS2, SAMD9, ASPM, H4C3, PHGDH, NUSAP1, IFITM2, CDT1, CCNA2, HMGB2, IFI6, STAT1, IFI44L, POLA2, CEP55, TYMS, HELZ2, CENPA, TAP1, MELK, HJURP,
CDCA3, HERC5, IFIH1, PARP12, SERPINA3, E2F2, SACK1D, IFIT3, RIGI, UBE2C, NCAPG, ASF1B, TIMELESS, BIRC5, POLQ, PARP14, MALL, ITPR3, HMMR, RRM1, IRF9, CKS1B, FANCG, AKR1B10, PLK4,
ATAD2, CYP2J2, SYNJ2BP, UBE2T, MT2A, KIF2C, HLA-B, POLE2, OAS1, CKAP2L, PBK, UBE2L6, OAS3, LRRC26, SUSD2, GLRX, BUB1, IFI44, MCM5, RNASEH2A, GNG5, ENOPH1, PHF5A, EIF2AK2, TMEM14B,
CDCA8, MXD3, PARP9, KNTC1, HCP5, RAD51AP1, MCM2, SERPINE2, PKMYT1, MT1A, PRR11, NCAPG2, PHLDA1, FOXM1, CROT, MND1, XAF1, HIRIP3, PCLAF, SERPINB5, SPANXA2, MEF2D, GPX2, MGP, EGR1,
TPX2, OIP5, PRIM1, LGALS3BP, SLC11A2, B2M, TTF2, ABCC3, OASL, SPC25, FANCI, CHTF18, DNAJC9, DNAJC12, TTK, RFC4, FEN1, CCNF, GTSE1, NUDT1, CHEK1, ATF6, MFGE8, VEZF1, FGD3,
ARL2, TUBB, CENPF, GMNN, CCL5, ECT2, DYNLRB2, MCM6, MCM10, BARD1, KIF11, CHAF1B, TACC1, COPS7A, RGL1, MX2, GLDN, STX6, CMAS, PSME2, MAPRE3, CENPL, CEMIP, MCM3, PHF19,
LXN, CBLB, BTG2, BAIAP2L1, ST13, NIM1K, SERPINB1, SUV39H1, RENBP, STIL, COL9A2, PPT1, RAB8A, DNMT1, MORN2, GINS3, RACGAP1, PITPNM1, TACC3, MAOA, ERP29, SLC30A3, IMPA2, ARHGDIB, PIM1,
STN1, SFXN1, DDX60, TNFRSF21, EBP, XRCC3, FAM89B, PLK1, BAMBI, TMEM41B, LMNB1, POLE, TMEM106C, KLK6, MIDN, LMCD1, TRIB1, S100A6, NAGPA, RPL39L, TPP1, LIG1, IRF7, PLSCR1, RSPH1,
NMU, UHRF1, HLA-DRB5, PHLDA2, TUBA1C, KLF13, GMFB, APOBEC3B, ZNF695, PCGF2, H1-0, TUBB4B, NGRN, IGFLR1, MAL2, REEP5, HLA-DRB1, RRM2, MCOLN1, GDF15, ODC1, STAT2, ZYX, GOT1, HLA-A,
SMAD3, MOK, H2AZ1, TAPBP, POLA1, SCARB1, SNTB2, DYNC2I2, MCUB, FCRLB, GPER1, DARS2, RPA1, ANLN, GLO1, ALDH1A3, LHX2, H2AC6, CA11, SPDL1, RPS23, LOC442454, CDC25C, FKBP11, RAI14,
POMT2, LAMP3, YWHAH, MEX3B, MAP4K2, SNRPA1, PARP10, CDK2, CLIC3, EPAS1, EIF2A, CUEDC1, CLCF1, CENPU, IRS1, CCDC83, SGO1, ZNF277, CYB5A, RAB31, ERRFI1, ANXA1, GADD45A, RERG, GPSM2,
THG1L, S100A4, MCM4, CCNB1, GGH, RAB17, CENPK, ALCAM, NUCB2, EIF4B, H2BC21, CFD, PTMS, FBN2, MXD4, DSN1, PSMB9, RPL15, RECQL4, KIF4A, NRBP2, IGBP1, IGSF3, FXYD4, FTH1,
CCP110, NCAPD2, STX3, CGNL1, ELF4, E2F7, PSMC3, TMEM109, VPS37D, SLC16A3, MT1F, H2AX, POLD1, SLC31A1, SOX9, JPH3, MARCKSL1, EXOSC7, SPIN4, CD63, ANXA2P1, SLCO2A1, SP110, SOX4, RASD1,
H3C8, ZNF467, PRSS8, ZNFX1, HACL2, TUBA1B, SPATA2, E2F5, CHURC1, S100P, LYPD1, NUP88, EIF3H, CALML5, COBLL1, MASTL, COQ2, LMNB2, LAP3, HLA-F, COPZ1, DEK, DNAL4, ARHGEF3, EIF3F,
IRF1, RBP1, PPP1R14B, PAN3, EXO1, CBX5, SAT1, SPNS1, DTX3, SMG5, FEZ2, NR2C2AP, ATOSB, ADCY3, NETO2, REC8, HSBP1, CREB3L4, NUP107, STAG3L2, RFC3, WDR45B, MCM7, TNFSF10, DICER1-AS1,
ADIPOR2, STARD3NL, CMBL, SLC25A10, AOX1, PEPD, PKM, MRPL9, NRM, BCAS1, TMPRSS2, TFDP1, GLIPR1, SQSTM1, LAMC1, CRISPLD2, ACACB, KPNA2, KCNJ8, KLF2, CDCA4, TMEM140, CMTM8, AP1S2, ID3,
TOPBP1, YBX2, SERPINA5, OCIAD2, SLC15A3, VPS4B, CA2, STX1A, FN3KRP, H1-10, HADH, SCNN1A, AMTN, RND3, CKMT1B, AARS1, FAM111A, SLC7A5, PCNT, MESP1, HSPA1A, HOXC13, PACS1, BEX2, PCDH17,
CASK, CHPT1, ECHS1, NEK2, DDX21, FERMT2, CHUK, PLEKHF1, ITPKA, TFF1, ATF5, MAD2L1, TELO2, ELMOD2, LHFPL2, HCAR1, IVD, OPTN, EFHD1, KIAA0513, CNN3, PSMB10, PRICKLE2, POLD4, TMBIM4,
C5, RUSC1, TXNDC12, TRIM21, EFHD2, SGCG, ENO1, TATDN1, RPL22, RARA, FBXO5, SPATA18, SH3YL1, IFI30, POLR2D, SATB2, GSTO1, NUPR1, SUZ12, CARHSP1, TIPIN, TCEA3, SDC4, SERPINH1, SPOCD1
